Organism: Homo sapiens
Source: Harmonizome dataset Carcinogenome Chemical Perturbation Carcinogenicity Signatures
Set type: small molecule perturbation
Association: gene-small molecule perturbation associations by differential expression of gene following small molecule perturbation
Measurement: gene expression by L1000 assay

Increased expression (51):
AGR2, PEX11A, CARMIL1, MAMLD1, CCNA1, GPER1, RRS1, PKIG, ACAA1, DDX10, TIPARP, GPATCH8, CNRIP1, NSMF, NEIL3, COMP, ELOVL2, TIMM22, UBE2NL, JTB, AUNIP, DNA2, SPC25, TM2D3, CD5,
SRFBP1, NDP, SMG5, LILRA4, PPP1CC, GGCT, TDG, UBP1, LSR, RAD51D, CHI3L2, ZNF783, NAT9, BICRA, CHCHD2, TOMM6, VPS33B, CSGALNACT1, TNFRSF1B, CIB1, S100A10, NACC2, KYAT1, PSME2, PLS3,
CRISPLD2

Decreased expression (70):
- COG7 (component of oligomeric golgi complex 7)
- TEX10 (testis expressed 10)
- CDC20 (cell division cycle 20)
- HMG20B (high mobility group 20B)
- G3BP1 (G3BP stress granule assembly factor 1)
- STAT1 (signal transducer and activator of transcription 1)
- TRAPPC8 (trafficking protein particle complex subunit 8)
- SCNN1B (sodium channel epithelial 1 subunit beta)
- KRT14 (keratin 14)
- FAIM (Fas apoptotic inhibitory molecule)
- UBFD1 (ubiquitin family domain containing 1)
- LOC124900388 (uncharacterized LOC124900388)
- NDE1 (nudE neurodevelopment protein 1)
- SPATS2 (spermatogenesis associated serine rich 2)
- SORBS3 (sorbin and SH3 domain containing 3)
- KLRB1 (killer cell lectin like receptor B1)
- RNF125 (ring finger protein 125)
- RAP2A (RAP2A, member of RAS oncogene family)
- CCDC81 (coiled-coil domain containing 81)
- REEP5 (receptor accessory protein 5)
- VPREB1 (V-set pre-B cell surrogate light chain 1)
- SGK1 (serum/glucocorticoid regulated kinase 1)
- VASP (vasodilator stimulated phosphoprotein)
- TRIM58 (tripartite motif containing 58)
- IL10RB (interleukin 10 receptor subunit beta)
- HIRIP3 (HIRA interacting protein 3)
- REL (REL proto-oncogene, NF-kB subunit)
- TXNDC15 (thioredoxin domain containing 15)
- PRDM1 (PR/SET domain 1)
- DNTT (DNA nucleotidylexotransferase)
- MTERF3 (mitochondrial transcription termination factor 3)
- DCAF16 (DDB1 and CUL4 associated factor 16)
- CEACAM5 (CEA cell adhesion molecule 5)
- TRIM56 (tripartite motif containing 56)
- POU2F1 (POU class 2 homeobox 1)
- TEX11 (testis expressed 11)
- AHSP (alpha hemoglobin stabilizing protein)
- CRABP1 (cellular retinoic acid binding protein 1)
- LCMT1 (leucine carboxyl methyltransferase 1)
- DNAH3 (dynein axonemal heavy chain 3)
- NLRP1 (NLR family pyrin domain containing 1)
- NAIP (NLR family apoptosis inhibitory protein)
- NPIPA6 (nuclear pore complex interacting protein family, member A6)
- POLR3E (RNA polymerase III subunit E)
- SLAMF7 (SLAM family member 7)
- KIR2DL4 (killer cell immunoglobulin like receptor, two Ig domains and long cytoplasmic tail 4)
- BCL7C (BAF chromatin remodeling complex subunit BCL7C)
- ABCB4 (ATP binding cassette subfamily B member 4)
- ERO1B (endoplasmic reticulum oxidoreductase 1 beta)
- GPR15 (G protein-coupled receptor 15)
- CD53 (CD53 molecule)
- ARHGAP25 (Rho GTPase activating protein 25)
- AMPD1 (adenosine monophosphate deaminase 1)
- DCTN5 (dynactin subunit 5)
- XK (X-linked Kx blood group antigen, Kell and VPS13A binding protein)
- LSP1 (lymphocyte specific protein 1)
- PGAP4 (post-GPI attachment to proteins GalNAc transferase 4)
- RIGI (RNA sensor RIG-I)
- PTGDR (prostaglandin D2 receptor)
- ALAS2 (5'-aminolevulinate synthase 2)
- IRF9 (interferon regulatory factor 9)
- PRTN3 (proteinase 3)
- PLVAP (plasmalemma vesicle associated protein)
- GCG (glucagon)
- OSBPL8 (oxysterol binding protein like 8)
- RUSF1 (RUS family member 1)
- CPSF4 (cleavage and polyadenylation specific factor 4)
- STX17 (syntaxin 17)
- MGMT (O-6-methylguanine-DNA methyltransferase)
- AMZ2 (archaelysin family metallopeptidase 2)

Gene list: CRCGN015_MCF10A.TP53.M_24H:N10
tetranitromethane 101.3 um perturbation at 24 h in MCF10A.TP53.M (Carcinogenome)
